Organism: Homo sapiens
Source: Harmonizome dataset Tahoe Therapeutics Tahoe 100M Perturbation Atlas
Set type: drug perturbation
Association: gene-drug perturbation associations by differential expression of gene following drug perturbation
Measurement: gene expression by RNA-seq

Increased expression (100):
GAPDH, NAMPT, HIVEP3, HSP90AB1, ASPH, VIM, HIF1A, ACSL3, MT2A, AHNAK, APP, HSP90AA1, NEDD4L, PITPNC1, INSIG1, FNDC3B, PDIA4, MDGA2, EXT1, SFTPA2, RHEB, NPM1, RPS12, TANC1, ARPC1B,
ANXA2, SMAD3, RPLP1, PTMA, CALU, HNRNPU, SPTBN1, HNRNPA2B1, IGF1R, ABTB2, S100A6, MRTFA, TM4SF1, SEPTIN9, UBR5, MACF1, TPT1, RPS8, ACTG1, ARL6IP1, NEK7, CALR, SEPTIN7, RAD21, RYBP,
SPRED1, NAV1, HMGB2, S100A9, UBASH3B, LGALS1, PHF21A, RPS3, S100A10, PACSIN2, IFI6, YWHAG, MKI67, NAP1L1, RPL12, B2M, UBC, PKM, PGK1, YBX3, SPSB1, LDHA, RPL37A, NUCKS1, PPFIBP1,
ATXN1, RPL19, STAT1, RPS19, HIVEP2, DSCAM, IER3, CD59, CD63, RPL4, EGLN1, CORO1C, ANKRD10, B4GALT5, YBX1, ELF2, PDE4D, AFAP1, CTNNA1, RBM33, CALM2, ANKRD11, MYOF, LMNA, ANXA5

Decreased expression (100):
FN1, NDRG1, IGFBP5, GPC6, EGR1, GDF15, TIMP3, MRPS6, P4HA1, MAGI2, DCBLD2, EHBP1, NPAS2, HILPDA, IGFBP3, FBXL7, PRKRIP1, PTCHD4, PLCB1, MARK3, IMMP2L, ZBTB20, SLC5A3, PABPC1, PHLDA1,
TMTC2, AHCYL2, OXR1, COL19A1, PTTG1IP, P4HB, SEMA3A, PLIN2, SCFD2, GULP1, KMT2C, TMEM123, PTPN12, ESYT2, RBPJ, RNF19A, PDE4B, PRKD1, KMT2E, ERO1A, TRIM2, PTGS2, LAMB1, SEC24A, BRWD1,
SBF2, RUNX1, VCL, NF1, ITPR1, HMGA2, STXBP1, HERC4, NBAS, ARIH1, ITPR2, TBC1D22A, NPC1, IGF2, CD74, FOS, GHR, CTTNBP2, TNFRSF19, KDM5B, GARS1, HIP1, ITGB8, A2M, ANKIB1,
ADAM19, CUX1, HSPG2, BCAS3, ZCCHC7, CAMSAP2, ADM, KDM3A, RABGEF1, NBEA, JAZF1, FNIP1, TXNIP, PYGB, POM121C, NPR2, NAV3, IL1RAPL1, PTPRJ, CCDC91, CDH19, UBE3C, SERINC5, ABL2, DIP2B

Set: Rimonabant (Hydrochloride)_C32
Rimonabant (Hydrochloride) perturbation in C32 cell line (Tahoe Therapeutics)
